Organism: Homo sapiens
Source: Enrichr library Drug Perturbations from GEO
Set type: genes differentially expressed after treatment with a drug or compound
Resource: http://www.ncbi.nlm.nih.gov/geo/

Up-regulated or higher (304):
AARS1, ACKR4, ACVR2A, AEBP1, AKR1A1, AKR1C3, ALDH9A1, ANLN, ANXA2, ANXA6, ARL6IP1, ARL6IP5, ARMCX6, ATF4, ATOX1, ATP1B3, ATP5F1E, ATP5MC1, ATP5PD, AURKA, B2M, BASP1, BEX3, BLOC1S5, BOLA3,
BUB1B, BZW2, C12orf57, C1orf122, C1orf198, C1R, CCL2, CCN2, CCNA2, CCNB1, CCT5, CD63, CD99, CDC20, CDC25B, CDK1, CDK4, CDKN3, CEBPB, CEMIP, CENPW, CEP55, CFL1, CH25H, CHCHD2,
CHN1, CKAP4, CKS1B, CKS2, CLIC1, CNTNAP1, COA6, COL11A1, COL1A1, COL1A2, COL3A1, COL5A1, COL5A2, COL6A2, COL6A3, COLEC12, COMMD1, COX6A1, COX7A1, COXFA4, CRABP2, CSRP2, CTHRC1, CTSK, CUTA,
CZIB, DAD1, DBI, DCAF6, DCN, DDX39A, DEK, DLGAP5, DNM3OS, DNMT1, DPT, DUT, EIF4A1, EMP3, ENPP2, FBLN5, FBN2, FBXL5, FKBP11, FKBP9, FRMD6, GAS1, GGCT, GGH, GJA1,
GLIS2, GLT8D2, GNG11, GPNMB, GPX7, GPX8, GSTO1, GSTP1, GTF3C6, H2AZ1, H3-3B, H3P6, H4C3, HAPLN1, HEXB, HMGB1, HMGB2, HMGN2, HMGN3, HNRNPA1P10, HSBP1, HSPB3, IFI16, IFITM1, IFITM2,
IFITM3, IL1R1, IL6, INSIG1, KDELR3, KIF20A, KPNA2, LAMB1, LDHB, LGALS1, LMNA, LOC100505937, LOX, LOXL1, LRP11, LRRC15, LSM7, LTBP1, LUM, MAD2L1, MAGED1, MAGED2, MCUB, MDH1, MELK,
METRNL, MFAP2, MFAP4, MGLL, MGST3, MOXD1, MRPL15, MRPL24, MRPS21, MRPS24, MT-ATP6, MT-CO2, MT-CO3, MT-ND2, MT-ND3, MT-ND4, MT1E, MT2A, MTHFD1, MVP, MXRA5, NAA38, NACA, NAGK, NCAPG2,
NDC80, NDUFA12, NDUFA3, NDUFAF2, NDUFS6, NHP2, NID2, NME1, NME1-NME2, NNMT, NOP10, NPC2, NREP, NUSAP1, OAT, OLFML2B, OLFML3, OST4, P3H1, PARK7, PBK, PCLAF, PCNA, PCOLCE, PDGFD,
PDZD11, PKIG, PLP2, PMP22, POLR2L, POSTN, PPIA, PPIB, PPIC, PPT1, PRC1, PRRX1, PRSS23, PSMB3, PSMB6, PSMC3, PSMD14, PSME2, PSMG2, PTMA, PTMAP5, PTTG1, PTX3, RACGAP1, RAN,
RBX1, RCAN2, RGMB, RPA3, RPL12, RPL22L1, RPL30, RPL32, RPL35, RPL36A, RPL36AL, RPS4X, RRM1, RRM2, RTL8C, RTRAF, S100A10, S100A11, S100A4, S100A6, SACK1D, SDCBP, SEC13, SERPINB7, SERPINF1,
SERPINH1, SF3B5, SKA2, SLC25A3, SLC25A5, SLIRP, SNRPD2, SNRPF, SNRPG, SNX7, SPON2, SRPX, SSR2, STEAP1, STMN1, SULF2, TAGLN2, TENT5A, THBS2, THY1, TK1, TMEM119, TMSB10, TMSB4X, TOMM5,
TP53I3, TPX2, TRAPPC1, TRIP13, TRMT112, TRMT5, TSPAN13, TUBA1B, TUBA1C, TUBB, TUBB3, TUBB4B, TUBB6, TYMS, UAP1, UBA52, UBB, UBE2C, UBE2S, UHRF1, VEGFC, VIM, VIPR2, VOPP1, WNT2,
YWHAE, ZFP36, ZFP36L2, ZWINT

Down-regulated or lower (296):
ACTA2, ACTBP9, ACTC1, ACTG2, ACTN4, ADAMTS1, ADRA2A, AK3, AK4, ALDH2, ALDOA, AMIGO2, AMOTL2, AP2M1, APLP2, ARLN, ARRDC3, ASS1, ATP1B1, ATP6AP2, BAG3, BAMBI, BCAP31, BGN, BNIP3,
BNIP3L, BTF3, BTG1, C11orf96, C6orf62, CCN1, CCNG1, CCNI, CDH2, CDKN1A, CHMP5, CITED2, CNIH1, CNN1, COL4A1, COL4A2, COMMD6, COPB1, COX20, COX7A2, COX7A2L, CREG1, CRIM1, CRYAB, CSDE1,
CSRP1, CUL4B, CYBRD1, CYP1B1, DDIT4, DENND5A, DHRS3, DKK1, DPYSL2, DSP, DSTN, DYNLT1, EEF1A1P9, EEF1B2, EEF2, EFEMP2, EIF1, EIF3E, EIF3H, EIF3L, EIF4B, EIF5, ELL2, EMX2, EMX2OS,
EN1, ENO1, EPB41L4A-AS1, FAM162A, FAT1, FBN1, FERMT2, FGF2, FHL1, FHL2, FLNA, FLNC, FOXD1, FTH1, GABARAPL1, GABARAPL2, GAPDH, GAS5, GAS6, GBE1, GNG10, GOLGA8A, GOLGA8H, GPI, GREM1,
GYS1, HLA-A, HNRNPH1, HOXC6, HSPA1A, HSPA2, HSPA5, HSPA8, HSPB7, HSPG2, HTRA1, IARS1, IARS2, ID1, ID2, ID3, ID4, IGFBP3, IGFBP6, IL7R, INHBB, IRS2, ITGB1, ITGBL1, ITM2B,
KIAA1191, KRTAP1-5, LASP1, LBH, LDHA, LINC00968, LOC100288985, LOC100289333, LOC100507328, LOXL2, LUZP6, MALAT1, MAP1LC3B, MAP2K1, MARCKS, MEIS2, MFGE8, MIF, MMP3, MN1, MORF4, MORF4L1, MT-CO1, MTCH1, MXI1,
MXRA7, MYADM, MYL12A, MYL9, MYLK, NACA4P, NAP1L1, NBL1, NEK7, NME7, NOTCH3, NPTN, NQO1, NTN4, NUPR1, OAZ1, OXTR, P4HA1, P4HA2, PABPC3, PABPC4, PALM2AKAP2, PAM, PCDH18, PDK1,
PEA15, PFKFB3, PFKL, PFKP, PFN2, PGAM1, PGK1, PGM1, PKM, PLOD1, PLOD2, PLPP3, PLS3, PNRC1, PPP1R12A, PPP1R3C, PRDX4, PRNP, PRPS1, PSAP, PSAT1, PSG3, PSG5, PSG6, PSG9,
PTGES3, PTTG1IP, RAB11FIP2, RAB13, RABGAP1, RAD23B, RFTN1, RND3, RNF11, RPL11, RPL13AP6, RPL18AP3, RPL22, RPL23, RPL26, RPL36, RPL5, RPL6, RPL9, RPLP0P6, RPS14P3, RPS16, RPS19, RPS20, RPS25,
RPS27, RPS29, RPS3, RPS3A, RPS4Y1, RPS6, RPS8, RRAS2, RTN3, SAMTOR, SCG5, SCOC, SDC4, SEC61G, SERINC1, SERPINE1, SERPINE2, SFRP1, SGK1, SH3BGRL, SLC2A1, SLC38A2, SLC7A11, SMIM3, SNAI2,
SNHG16, SNHG32, SPOCK1, SRXN1, SSR4, ST13, STAT1, STC2, STX12, SULF1, SYNPO2, TAGLN, TALDO1, TCEA1, TENM2, TFRC, TGFBI, THBS1, TIMP1, TIMP3, TMED2, TMEM123, TMEM263, TMEM47, TMEM50A,
TNFRSF10D, TNS1, TOMM7, TPI1, TPM1, TPM2, TRIM16, TXNRD1, UQCRH, VCAN, VDAC2, VEGFA, WARS1, WDR45B, WHR1, WSB1, XPOT, YAP1, YWHAG, ZFAS1, ZNF665

Set: Ascorbyl-2-phosphate 54679073 human GSE11919 sample 3191
Study: GSE11919
